# CW-051

Organism: Homo sapiens
Source: Harmonizome dataset LINCS L1000 CMAP Chemical Perturbation Consensus Signatures
Set type: small molecule perturbation
Association: gene-small molecule associations by differential expression of gene following small molecule perturbation
Measurement: gene expression by L1000 assay

Increased expression (87):
- DDX10 (DEAD-box helicase 10)
- XIC (X chromosome inactivation center)
- MAMLD1 (mastermind like domain containing 1)
- TBX2 (T-box transcription factor 2)
- AKR1B10 (aldo-keto reductase family 1 member B10)
- AKR1C1 (aldo-keto reductase family 1 member C1)
- TOMM34 (translocase of outer mitochondrial membrane 34)
- CEP85 (centrosomal protein 85)
- ABCC2 (ATP binding cassette subfamily C member 2)
- AKR1C2 (aldo-keto reductase family 1 member C2)
- NR0B1 (nuclear receptor subfamily 0 group B member 1)
- DAD1 (defender against cell death 1)
- DAP (death associated protein)
- TXNRD1 (thioredoxin reductase 1)
- PDE4C (phosphodiesterase 4C)
- ABHD4 (abhydrolase domain containing 4, N-acyl phospholipase B)
- PLAC1 (placenta associated 1)
- ASF1A (anti-silencing function 1A histone chaperone)
- PPIF (peptidylprolyl isomerase F)
- NUCB2 (nucleobindin 2)
- TMX2 (thioredoxin related transmembrane protein 2)
- CBR3 (carbonyl reductase 3)
- FHOD1 (formin homology 2 domain containing 1)
- KDELR3 (KDEL endoplasmic reticulum protein retention receptor 3)
- C11orf24 (chromosome 11 open reading frame 24)
- TRIM27 (tripartite motif containing 27)
- PDE3B (phosphodiesterase 3B)
- NXF2 (nuclear RNA export factor 2)
- COQ6 (coenzyme Q6, monooxygenase)
- THBD (thrombomodulin)
- EGR1 (early growth response 1)
- FNDC3A (fibronectin type III domain containing 3A)
- HMOX1 (heme oxygenase 1)
- GCLM (glutamate-cysteine ligase modifier subunit)
- GFPT1 (glutamine--fructose-6-phosphate transaminase 1)
- EIF4EBP1 (eukaryotic translation initiation factor 4E binding protein 1)
- RPS5 (ribosomal protein S5)
- GPER1 (G protein-coupled estrogen receptor 1)
- SLC7A11 (solute carrier family 7 member 11)
- SMOX (spermine oxidase)
- FKBP14 (FKBP prolyl isomerase 14)
- CD40LG (CD40 ligand)
- SSR2 (signal sequence receptor subunit 2)
- PSAT1 (phosphoserine aminotransferase 1)
- HJURP (Holliday junction recognition protein)
- EPHX1 (epoxide hydrolase 1)
- DOCK10 (dedicator of cytokinesis 10)
- EML1 (EMAP like 1)
- TXNDC15 (thioredoxin domain containing 15)
- NQO1 (NAD(P)H quinone dehydrogenase 1)
- OR12D2 (olfactory receptor family 12 subfamily D member 2)
- NSFL1C (NSFL1 cofactor)
- CNGA1 (cyclic nucleotide gated channel subunit alpha 1)
- ENTPD7 (ectonucleoside triphosphate diphosphohydrolase 7)
- EEF1E1 (eukaryotic translation elongation factor 1 epsilon 1)
- PLK1 (polo like kinase 1)
- NELFE (negative elongation factor complex member E)
- ID4 (inhibitor of DNA binding 4)
- SEC61B (SEC61 translocon subunit beta)
- ABI2 (abl interactor 2)
- CHST11 (carbohydrate sulfotransferase 11)
- ASPH (aspartate beta-hydroxylase)
- ACVR1 (activin A receptor type 1)
- GORASP2 (golgi reassembly stacking protein 2)
- WDR46 (WD repeat domain 46)
- GATB (glutamyl-tRNA amidotransferase subunit B)
- AKR1C3 (aldo-keto reductase family 1 member C3)
- FLAD1 (flavin adenine dinucleotide synthetase 1)
- MTERF4 (mitochondrial transcription termination factor 4)
- LRP12 (LDL receptor related protein 12)
- EMC7 (ER membrane protein complex subunit 7)
- TBXT (T-box transcription factor T)
- WT1-AS (WT1 antisense RNA)
- SSR1 (signal sequence receptor subunit 1)
- TALDO1 (transaldolase 1)
- PDE8A (phosphodiesterase 8A)
- SGSH (N-sulfoglucosamine sulfohydrolase)
- CTSL (cathepsin L)
- P3H1 (prolyl 3-hydroxylase 1)
- IL17RB (interleukin 17 receptor B)
- MSC (musculin)
- IKBKG (inhibitor of nuclear factor kappa B kinase regulatory subunit gamma)
- PELO (pelota mRNA surveillance and ribosome rescue factor)
- CRADD (CARD and death domain containing adaptor protein)
- NUBP1 (NUBP iron-sulfur cluster assembly factor 1, cytosolic)
- SCAMP3 (secretory carrier membrane protein 3)
- CNMD (chondromodulin)

Decreased expression (75):
RPS4Y1 SINHCAF NUAK1 TICAM1 MSL2 GRM1 LZTFL1 ADRB2 HNRNPUL1 DNM1L SLC6A20 EIF1AY ANXA4 ZMYM2 TM7SF3 SLC46A3 HMGCS1 SOX15 DDX3Y SYF2 TRIM22 ZNF574 KIAA0040 GRAMD4 FAM53B
KRT31 SERPINB7 ZBTB16 USP9Y KDM5D ZNF155 IFITM1 NLGN4Y LAT2 CAPN1 ITPKC AKAP5 C1R PPL IPO8 CADM3 SCEL RBM8A PRR14L ADGRB2 TMEM183A ZFY DHX40 LGALS9 PRKCI
LTA4H RPS28 RASSF8 PPP1R13L NOTCH1 TMOD3 SAP18 PPFIA4 IFIT5 S100A4 NPEPPS SPINT2 MAB21L1 C1orf116 NMU HCLS1 SLC66A2 BBS1 LHX1 SKP2 UBP1 SYT17 STK38L YME1L1 SEC14L2
